LY-294002-2687
Homo sapiens, Harmonizome dataset CMAP Signatures of Differentially Expressed Genes for Small Molecules

Set type: small molecule perturbation
Association: gene-small molecule associations by differential expression of gene following small molecule perturbation
Measurement: gene expression by microarray

Increased expression (97):
SMR3A, SCG3, ADAM22, ALOX5, EVI5, GPR37L1, CYFIP2, CTRC, N4BP2L2, SOX5, KCNJ5, EPHB2, CDC14B, NPAS2, FGF8, CEACAM7, MDM2, RBBP9, SLC9A2, ZNF814, PCDH12, RGS11, IMPG1, KLK7, MUC6,
GPR135, KCNQ1, FAM30A, KCNH6, TESK1, GLRA3, ALB, KCNJ14, RPL3L, TNK1, GPR161, CDH10, PDE6H, PGAP3, RUNX1, CD163, SPRR2B, CRH, EBF2, NF2, GFER, TRPS1, UGT2B17, PBOV1, RRBP1,
HNMT, GNMT, PDCD6, SMR3B, LLPH, ISG20, TUBB2B, AKR1C4, ADAM3A, MTUS1, ACSBG1, TSPY1, ATP2B2, MECOM, SORBS3, CD8B, ORC5, PPP2R5B, DDR1, CLCA2, ST8SIA3, TNP2, FBXO40, IL33R, CHI3L2,
ICAM1, STX11, ZNF423, AZGP1, HOXD13, SNTB2, GRIA3, GPM6B, PDE4DIP, JHY, GNA14, GRPR, TBL1Y, H3C10, GCNT2, JPH3, KCNE2, LBX1, CALD1, ASPH, GNAS, DPT

Decreased expression (99):
- SH2D3C (SH2 domain containing 3C)
- CDK20 (cyclin dependent kinase 20)
- GNG7 (G protein subunit gamma 7)
- MOCS3 (molybdenum cofactor synthesis 3)
- TRIB3 (tribbles pseudokinase 3)
- MRNIP (MRN complex interacting protein)
- BATF3 (basic leucine zipper ATF-like transcription factor 3)
- RIN2 (Ras and Rab interactor 2)
- B4GALT2 (beta-1,4-galactosyltransferase 2)
- KIF23 (kinesin family member 23)
- CHAC1 (ChaC glutathione specific gamma-glutamylcyclotransferase 1)
- TRMU (tRNA mitochondrial 2-thiouridylase)
- ZNF254 (zinc finger protein 254)
- PPM1H (protein phosphatase, Mg2+/Mn2+ dependent 1H)
- PGAP4 (post-GPI attachment to proteins GalNAc transferase 4)
- BRWD1 (bromodomain and WD repeat domain containing 1)
- PLA2G7 (phospholipase A2 group VII)
- ALDH2 (aldehyde dehydrogenase 2 family member)
- P2RY6 (pyrimidinergic receptor P2Y6)
- PSAT1 (phosphoserine aminotransferase 1)
- EEIG1 (estrogen-induced osteoclastogenesis regulator 1)
- DDX43 (DEAD-box helicase 43)
- SYNJ2BP (synaptojanin 2 binding protein)
- FOXN2 (forkhead box N2)
- BCAR3 (BCAR3 adaptor protein, NSP family member)
- RBM47 (RNA binding motif protein 47)
- OVGP1 (oviductal glycoprotein 1)
- SGPP1 (sphingosine-1-phosphate phosphatase 1)
- VASH2 (vasohibin 2)
- CLEC2D (C-type lectin domain family 2 member D)
- NUS1P3 (NUS1 pseudogene 3)
- HSD3B2 (hydroxy-delta-5-steroid dehydrogenase, 3 beta- and steroid delta-isomerase 2)
- INHBE (inhibin subunit beta E)
- DYNC2H1 (dynein cytoplasmic 2 heavy chain 1)
- ARID3B (AT-rich interaction domain 3B)
- PACC1 (proton activated chloride channel 1)
- COL4A2 (collagen type IV alpha 2 chain)
- BANK1 (B cell scaffold protein with ankyrin repeats 1)
- TNFRSF12A (TNF receptor superfamily member 12A)
- RNF19A (ring finger protein 19A, RBR E3 ubiquitin protein ligase)
- ZNF345 (zinc finger protein 345)
- VPS33A (VPS33A core subunit of CORVET and HOPS complexes)
- HP (haptoglobin)
- NFE2L3 (NFE2 like bZIP transcription factor 3)
- C8orf44 (chromosome 8 putative open reading frame 44)
- FLRT2 (fibronectin leucine rich transmembrane protein 2)
- GID4 (GID complex subunit 4 homolog)
- HAUS6 (HAUS augmin like complex subunit 6)
- THBS4 (thrombospondin 4)
- ZNHIT2 (zinc finger HIT-type containing 2)
- MTA2 (metastasis associated 1 family member 2)
- BNC2 (basonuclin zinc finger protein 2)
- RETN (resistin)
- PARP16 (poly(ADP-ribose) polymerase family member 16)
- FHIP2B (FHF complex subunit HOOK interacting protein 2B)
- GNA13 (G protein subunit alpha 13)
- CDK6 (cyclin dependent kinase 6)
- IFNA14 (interferon alpha 14)
- RTL8A (retrotransposon Gag like 8A)
- UPK3A (uroplakin 3A)
- RNF25 (ring finger protein 25)
- NCS1 (neuronal calcium sensor 1)
- TMEM177 (transmembrane protein 177)
- LIG4 (DNA ligase 4)
- TRAF2 (TNF receptor associated factor 2)
- SIK1 (salt inducible kinase 1)
- CARM1 (coactivator associated arginine methyltransferase 1)
- CCDC106 (coiled-coil domain containing 106)
- PECR (peroxisomal trans-2-enoyl-CoA reductase)
- RNF122 (ring finger protein 122)
- GPR22 (G protein-coupled receptor 22)
- ZFP30 (ZFP30 zinc finger protein)
- P2RY11 (purinergic receptor P2Y11)
- EXO5 (exonuclease 5)
- NLGN1 (neuroligin 1)
- NEDD4 (NEDD4 E3 ubiquitin protein ligase)
- ANKRD55 (ankyrin repeat domain 55)
- POM121L2 (POM121 transmembrane nucleoporin like 2)
- TGM5 (transglutaminase 5)
- TEC (tec protein tyrosine kinase)
- CTH (cystathionine gamma-lyase)
- TPM3 (tropomyosin 3)
- PROCR (protein C receptor)
- CNNM1 (cyclin and CBS domain divalent metal cation transport mediator 1)
- CCL2 (C-C motif chemokine ligand 2)
- JAM3 (junctional adhesion molecule 3)
- HNRNPA3P1 (heterogeneous nuclear ribonucleoprotein A3 pseudogene 1)
- DENND5B (DENN domain containing 5B)
- MTARC1 (mitochondrial amidoxime reducing component 1)
- PADI2 (peptidyl arginine deiminase 2)
- RHOH (ras homolog family member H)
- ZBTB44 (zinc finger and BTB domain containing 44)
- RBFOX1 (RNA binding fox-1 homolog 1)
- TMEM53 (transmembrane protein 53)
- S1PR4 (sphingosine-1-phosphate receptor 4)
- MINAR1 (membrane integral NOTCH2 associated receptor 1)
- ZNF155 (zinc finger protein 155)
- LYPLA2P1 (LYPLA2 pseudogene 1)
- FGGY (FGGY carbohydrate kinase domain containing)
